AC-71-VV28_0.1uM
Homo sapiens, Harmonizome dataset NIBR DRUG-seq U2OS MoA Box Gene Expression Profiles

Dose=0.1uM, 2-(4-(2-Chloro-4-((1-(methylsulfonyl)piperidin-4-yl)methyl)phenoxy)piperidin-1-yl)-5-ethylpyrimidine, GPR119 agonist targeting GPR119 (Novartis, 44237714)

Link: https://pubchem.ncbi.nlm.nih.gov/compound/44237714
Set type: drug perturbation
Association: gene-drug perturbation associations by differential expression of gene following drug perturbation
Measurement: gene expression by RNA-seq

Increased expression (15):
- MYL6 (myosin light chain 6)
- APRT (adenine phosphoribosyltransferase)
- KRT81 (keratin 81)
- UBA52 (ubiquitin A-52 residue ribosomal protein fusion product 1)
- S100A9 (S100 calcium binding protein A9)
- ZNF384 (zinc finger protein 384)
- LSM7 (LSM7 homolog, U6 small nuclear RNA and mRNA degradation associated)
- PKMYT1 (protein kinase, membrane associated tyrosine/threonine 1)
- RPS2 (ribosomal protein S2)
- SEC14L5 (SEC14 like lipid binding 5)
- BLVRB (biliverdin reductase B)
- MYL2 (myosin light chain 2)
- RPS9 (ribosomal protein S9)
- DCAF7 (DDB1 and CUL4 associated factor 7)
- CCL4L2 (C-C motif chemokine ligand 4 like 2)

Decreased expression (8):
DHRS2 GATD1 NIP7 RAB14 TNFRSF12A LRCH4 TMEM258 KDELR2
